Procainamide (hydrochloride)_C-33 A
Homo sapiens, Harmonizome dataset Tahoe Therapeutics Tahoe 100M Perturbation Atlas

Procainamide (hydrochloride) perturbation in C-33 A cell line (Tahoe Therapeutics)

Set type: drug perturbation
Association: gene-drug perturbation associations by differential expression of gene following drug perturbation
Measurement: gene expression by RNA-seq

Increased expression (100):
HSP90AB1, RBPJ, PABPC1, BNIP3, HILPDA, ALDH7A1, NPM1, RPS2, DNAJC5, KTN1, DST, P4HA1, NEBL, FMNL2, HNRNPR, SOX5, ERO1A, EGLN1, RPL21, SETD5, KMT2C, ZNF292, HNRNPU, NGLY1, FXR1,
SRRM1, HSPD1, SET, UBR5, TRIO, PIAS2, ZFP36L1, ARID2, MXI1, HNRNPC, DENR, MBNL1, ANP32B, YEATS2, NUP58, MEF2A, KIF1B, TBK1, ATRN, LRPPRC, BACH2, SCAF11, GOLGA4, SERBP1, CASC3,
SUPT16H, CASK, PTBP2, FNDC3B, SRSF4, PNN, EIF4B, P4HB, SLF1, PUS7, AKAP9, ATXN2, BRWD1, CITED2, GYS1, KMT2E, CCNL1, CDC27, NCKAP1, PRKRIP1, LPIN2, TAF1D, ZNF326, EIF3A, ATP2B1,
CHD1, TAF15, PRKDC, MAP4K5, LDHA, THOC2, SEC63, RPS7, AHCTF1, MDN1, PCBP2, ZEB1, TCERG1, NFE2L1, PA2G4, WAC, LARS1, PPP2R5E, SREBF2, SLK, BNIP3L, UBE3A, POLR2B, SMG1, GNPDA1

Decreased expression (100):
- GAPDH (glyceraldehyde-3-phosphate dehydrogenase)
- STAT1 (signal transducer and activator of transcription 1)
- ERBB4 (erb-b2 receptor tyrosine kinase 4)
- IFI6 (interferon alpha inducible protein 6)
- RPLP1 (ribosomal protein lateral stalk subunit P1)
- RAD51B (RAD51 paralog B)
- TMSB10 (thymosin beta 10)
- ACTG1 (actin gamma 1)
- ADGRG6 (adhesion G protein-coupled receptor G6)
- RPL28 (ribosomal protein L28)
- SEMA3D (semaphorin 3D)
- RPS4X (ribosomal protein S4 X-linked)
- EIF4G3 (eukaryotic translation initiation factor 4 gamma 3)
- RPL9 (ribosomal protein L9)
- NR4A3 (nuclear receptor subfamily 4 group A member 3)
- VCL (vinculin)
- SOX4 (SRY-box transcription factor 4)
- RPS19 (ribosomal protein S19)
- RPLP2 (ribosomal protein lateral stalk subunit P2)
- RPS24 (ribosomal protein S24)
- HNRNPA2B1 (heterogeneous nuclear ribonucleoprotein A2/B1)
- RPL34 (ribosomal protein L34)
- PTMA (prothymosin alpha)
- TENM3 (teneurin transmembrane protein 3)
- ARL6IP1 (ARL6 interacting reticulophagy regulator 1)
- HNRNPH1 (heterogeneous nuclear ribonucleoprotein H1)
- EGR1 (early growth response 1)
- RPL19 (ribosomal protein L19)
- MYL12B (myosin light chain 12B)
- RPL11 (ribosomal protein L11)
- EXT1 (exostosin glycosyltransferase 1)
- RPL32 (ribosomal protein L32)
- GNAS (GNAS complex locus)
- TPT1 (tumor protein, translationally-controlled 1)
- LOC112694756 (uncharaterized LOC112694756)
- MT2A (metallothionein 2A)
- RPL35A (ribosomal protein L35a)
- RPL31 (ribosomal protein L31)
- RPL13A (ribosomal protein L13a)
- HSP90B1 (heat shock protein 90 beta family member 1)
- RPS21 (ribosomal protein S21)
- RPLP0 (ribosomal protein lateral stalk subunit P0)
- NR2F1 (nuclear receptor subfamily 2 group F member 1)
- SMYD3 (SET and MYND domain containing 3)
- RPS6 (ribosomal protein S6)
- RPL37 (ribosomal protein L37)
- HMGB1 (high mobility group box 1)
- RIGI (RNA sensor RIG-I)
- RPL5 (ribosomal protein L5)
- RPS11 (ribosomal protein S11)
- RPS8 (ribosomal protein S8)
- RPS29 (ribosomal protein S29)
- ISG15 (ISG15 ubiquitin like modifier)
- EIF2AK2 (eukaryotic translation initiation factor 2 alpha kinase 2)
- MLIP (muscular LMNA interacting protein)
- FBXL7 (F-box and leucine rich repeat protein 7)
- ARL15 (ARF like GTPase 15)
- RPS15 (ribosomal protein S15)
- RPL36 (ribosomal protein L36)
- FTL (ferritin light chain)
- KDM3A (lysine demethylase 3A)
- PDE4D (phosphodiesterase 4D)
- DDX17 (DEAD-box helicase 17)
- UBC (ubiquitin C)
- CENPF (centromere protein F)
- ATG10 (autophagy related 10)
- RPL12 (ribosomal protein L12)
- TUBB4B (tubulin beta 4B class IVb)
- SEPTIN7 (septin 7)
- RPS23 (ribosomal protein S23)
- NALF1 (NALCN channel auxiliary factor 1)
- HLA-B (major histocompatibility complex, class I, B)
- HLA-C (major histocompatibility complex, class I, C)
- BNC2 (basonuclin zinc finger protein 2)
- RPS5 (ribosomal protein S5)
- RPS16 (ribosomal protein S16)
- RPS20 (ribosomal protein S20)
- RPS27A (ribosomal protein S27a)
- FUS (FUS DNA/RNA binding protein)
- PGK1 (phosphoglycerate kinase 1)
- DDX5 (DEAD-box helicase 5)
- AP3B1 (adaptor related protein complex 3 subunit beta 1)
- EEF2 (eukaryotic translation elongation factor 2)
- CCSER1 (coiled-coil serine rich protein 1)
- CBX3 (chromobox 3)
- RPL4 (ribosomal protein L4)
- RPL37A (ribosomal protein L37a)
- HDAC8 (histone deacetylase 8)
- SLC38A2 (solute carrier family 38 member 2)
- RAPGEF6 (Rap guanine nucleotide exchange factor 6)
- ZBTB20 (zinc finger and BTB domain containing 20)
- HELZ2 (helicase with zinc finger 2)
- CARD18 (caspase recruitment domain family member 18)
- NFE2L2 (NFE2 like bZIP transcription factor 2)
- RPL26 (ribosomal protein L26)
- TMEM41B (transmembrane protein 41B)
- KNL1 (kinetochore scaffold 1)
- SCD (stearoyl-CoA desaturase)
- ID3 (inhibitor of DNA binding 3)
- ENAH (ENAH actin regulator)
